# BRD-A25337146_-666_PC3_6.0_h_10.0_um

Organism: Homo sapiens
Source: Harmonizome dataset LINCS L1000 CMAP Signatures of Differentially Expressed Genes for Small Molecules
Set type: small molecule perturbation
Association: gene-small molecule associations by differential expression of gene following small molecule perturbation
Measurement: gene expression by L1000 assay

Increased expression (40):
DNAJB1 BAG3 DIPK1A HK2 UGDH CD52 MYC PCK2 SLC7A11 S100P SERPINH1 AKR1C3 IGKC IGL JUN AKR1C1 1060P11.3 AKR1C2 NEAT1 ACAA2 IL1R2 PLPP3 TXNRD1 RYBP MTUS1
DDIT4 NQO1 HSPA1A CYP1B1 TRIB3 ASNS HMOX1 RGS10 CD24 HSPH1 HSPA6 PLIN2 DUSP1 PAPSS2 ADM

Decreased expression (37):
HNRNPL, LDHB, LAMC2, PTGS2, TGM2, BIK, SFRP1, AP1S2, APOD, PLAUR, CCNA2, CHIC2, RARRES1, KRT7, G0S2, MXRA5, CCNF, RRS1, ALDH1A3, LCN2, NFKBIA, DUSP10, INPP5A, ASPH, BHLHE40,
GALNT2, PLIN1, TUBB4B, SCGB2A2, AXL, PLAT, CHRDL1, TLR4, PIP, IL1B, F3, RGS2
